# Ixazomib

Organism: Homo sapiens
Source: Enrichr library LINCS L1000 Chem Pert Consensus Sigs
Set type: genes differentially expressed after treatment with a drug or compound
Resource: https://maayanlab.cloud/sigcom-lincs/#/Download

Up-regulated or higher (244):
MCUR1, SPP1, PSMC1, CLTB, VLDLR, PSAP, GCLM, CBR3, CILP, HBB, GOLGB1, PSMD11, BLVRB, AKAP9, HSPA6, THBS4, ABCB6, RTCA, ABHD3, PSMB2, CHIC2, CLCC1, DDIT3, LRP10, DNM1,
BRF2, TXNDC9, AKR1C3, ECM2, RPS4Y1, OSER1, MSX1, GULP1, ATG4A, PSMC2, ALDH1A1, TALDO1, GADD45A, AIM2, ECPAS, DDX21, CAP2, CYB5R2, PSME4, HSPA1A, AKR1C2, AQP1, PSMA1, PPIF, PSMB6,
GCLC, NFE2L1, CLU, HSPA8, LPAR1, UCHL1, NSFL1C, HPSE, ABCA8, WFS1, EMC3, MTUS1, ADRM1, LYPD3, CALML3, RRP12, DNTTIP2, GLRX2, DNAJB9, DNAJC2, DLD, PRDX1, ATF3, PLTP, PSMD2,
LTF, NQO2, SLPI, PSEN1, LCE2B, TUBB2A, PSMC4, TUBB2B, IDE, GAREM1, CYB5R1, POLR3F, UBR4, PSMB4, PSMA7, GLA, TTC39A, MAN2B1, AKR1B10, AKR1C1, SRPRB, BCAP31, SAR1B, UNKL, TUBA4A,
ATP6V0E1, NPC1, ME1, HSPH1, GPATCH2, GSTP1, PIR, TBP, DEFB4A, UCP2, ZNF394, TXNL1, VAMP7, ATP1A2, PFDN4, PTHLH, PSMB5, MAP1LC3B, PSMB7, KLHL21, UBA6, HSPA5, FASTKD5, SEMA4D, RAB5IF,
AKAP17A, PSMA3, ABHD4, CD99, EAPP, BLMH, SRGN, GEM, ZRSR2, RIF1, KRT16, KCTD9, PSMD12, UFD1, MATN2, ASNS, GABPB1, ADIPOQ, CD55, SERPINH1, RIT1, BIN1, MSRB1, ELAC2, MEOX2,
MAN2A1, HLA-DQA1, UBB, IFNGR1, HSPA9, TMEM255A, PLAA, KLHDC10, ABCF3, GADD45G, IFRD1, AP1G1, DNAJB1, EPB41L3, ALDH3A1, SCGB2A1, COL4A5, VCP, S100P, PERP, GHITM, HSPA4L, IL18, ARAP2, GABARAPL1,
MLLT11, KDM5D, AP5Z1, FOSL1, HMOX1, HERPUD1, CHORDC1, POPDC3, SQSTM1, SOWAHC, MAFG, P4HA2, EIF5, SOD1, PSMD14, LIMS1, GLRX3, KRT6A, HSP90AB1, HSPE1, PITRM1, HSPD1, ZEB1, LHFPL2, SLC7A11,
PSMD13, DNAJA1, LCN2, UBXN4, DHDDS, HOXB2, CXCL14, STAM, FLNC, TXNRD1, DNAJB6, CALML5, BCAT1, ARMCX3, SHOX2, CTH, LGALS8, DIO2, ANXA7, SECISBP2L, PSMC6, SH3BGR, IGHMBP2, RTN1, AHSA1,
CRYAB, TTC1, ARPP19, CACYBP, SFRP4, PSMD1, HSPB8, AQP3, ZW10, BHMT2, GBE1, DST, BAG3, TCN1, PSMA6, DNAJB2, PDGFRL, TXN, TCP1

Down-regulated or lower (237):
A2M, ABAT, ACOX2, ACP5, ACYP1, ADARB1, ADD3, ADIRF, AGPAT1, AKAP12, AKR7A2, AKT3, ALB, ALCAM, ALDOB, ALDOC, ANKRD28, ANPEP, ANXA6, APOA1, APOBEC3B, APOLD1, AREG, ARMCX2, ASPM,
ATP5MC2, AURKA, BASP1, BEX1, BIK, BIRC5, BUB1, CAMK2N1, CAPG, CARHSP1, CAV1, CBR4, CCDC85B, CCK, CCNA2, CCNB2, CCNG2, CD200, CDC20, CDC25B, CDC42EP3, CDH1, CDK14, CDKN3, CENPF,
CHCHD7, CHN2, CHST2, CIRBP, CLCA1, CLEC11A, CLIC3, CPNE1, CRIP1, CRIP2, CUTA, CXADR, CXCL1, CXCL12, CYBA, DCT, DDAH1, DDB2, DEFA5, DLGAP5, DPM3, DPYD, DUSP6, ELOVL6, EMP2,
ERAP2, EREG, FABP1, FBP1, FCN1, FEZ1, FKBP1B, FST, FUCA1, FZD5, GALE, GALNT3, GPD1L, GPSM2, GSE1, HES1, HLF, HMGB1, HMGB2, HMGB3, HMMR, HNMT, HSD17B6, ID1, ID2,
IFITM1, IFITM2, IFITM3, IGFBP3, IGFBP4, IGFBP5, IL1B, IL1RAP, IMPDH2, INSIG1, IRS2, ISG15, KCNJ15, KIF18B, KIF20A, KIF4A, KRAS, KRT19, KRT8, LDB2, LEPR, LGALS1, LGALS3, LGALS4, LMNB1,
LMO3, LMO4, LTA4H, LUM, LXN, LY6E, MAGEA3, MAGEA6, MARCKSL1, MDC1, METRN, MMD, MST1, MT1E, MT1H, MT1HL1, MYB, MYBL1, NDC80, NECTIN3, NEK2, NIPSNAP1, NLRP2, NMU, NR2F1,
NRGN, NT5E, NUCKS1, NUDT11, OLFM4, ORAI3, OXLD1, PADI2, PAN2, PBX1, PCGF2, PCK2, PDK4, PDP1, PEG10, PIP4K2B, PITPNC1, PLAC8, PLAT, PLK1, PNMA2, POLG2, POSTN, PPP1R3C, PPP3CA,
PRAF2, PRKCB, PRUNE2, PSMB9, PSRC1, PTGER2, PTTG1, R3HDM2, RAB20, RAP2A, RARRES1, RBM8A, RHOBTB3, RNF128, ROBO1, RTL8C, S100A4, SATB2, SCAND1, SCD, SDC4, SEPHS1, SERPINA1, SERPINB9, SERPINE1,
SERPINI1, SFRP1, SH3BGRL, SH3BP4, SLC1A1, SLC35E2B, SLC4A4, SORBS2, SORL1, SOX11, SOX4, SPINT2, SRD5A1, TADA3, TGM2, TIA1, TMEM158, TMT1A, TNC, TOP2A, TPM1, TRIB2, TRIOBP, TRMT5, TSPAN12,
TSPAN4, TST, TUBA1A, TXNIP, UBE2C, UBE2S, UPF3A, VCAN, WEE1, WFDC1, XYLT1, ZBED2
